# BRD-A35869383_ibrutinib_HCC515_24_h_0.37_um

Organism: Homo sapiens
Source: Harmonizome dataset LINCS L1000 CMAP Signatures of Differentially Expressed Genes for Small Molecules
Set type: small molecule perturbation
Association: gene-small molecule associations by differential expression of gene following small molecule perturbation
Measurement: gene expression by L1000 assay

Increased expression (64):
1060P11.3, ADH1B, ANPEP, ANXA4, CAPN1, CARMIL1, CASP7, CDH1, CHI3L1, CLU, CPA3, CPD, CSTA, CTDSPL, CYB5A, CYP4B1, EGFL6, EPB41L1, FASN, FGFR4, FGG, FN1, FTH1, FXYD2, FXYD3,
GATA3, GPC3, HCAR3, HMOX1, IDH1, KRT14, KRT5, LCN2, LITAF, MEIS1, MEIS2, MME, MMP7, MREG, MSLN, MSMB, MTUS1, MUC16, NEAT1, NID1, NR3C1, ORM1, PDZK1IP1, PEG3, PERP,
PXDN, QPCT, RARRES1, RGS1, S100A2, SCD, SCGB1A1, SLC7A11, SLPI, TACSTD2, THAP11, TMC5, VWA5A, WFDC2

Decreased expression (29):
CCL2, CHIC2, DBT, DUSP4, DUSP6, EGR3, ENC1, ESR1, FGF13, FOSL1, GSE1, H2BC8, HK1, HMGB2, IER3, IGHM, IL13RA2, MAP2K3, MT1G, ODC1, PDLIM1, PHLDA1, PHLDA2, RFC2, SLCO4A1,
SOX9, STC1, TFF3, TOP2A
